# CPC007 A375 24H-ncgc00165289-01-10.0

Organism: Homo sapiens
Source: Enrichr library LINCS L1000 Chem Pert
Set type: genes differentially expressed after treatment with a drug or compound
Resource: https://clue.io/

Up-regulated or higher (126):
- ABCA5 (ATP binding cassette subfamily A member 5)
- ABCA6 (ATP binding cassette subfamily A member 6)
- ABCF2 (ATP binding cassette subfamily F member 2)
- ABHD2 (abhydrolase domain containing 2, acylglycerol lipase)
- ABR (ABR activator of RhoGEF and GTPase)
- ADAMTS7 (ADAM metallopeptidase with thrombospondin type 1 motif 7)
- ADAMTS8 (ADAM metallopeptidase with thrombospondin type 1 motif 8)
- ADRA1A (adrenoceptor alpha 1A)
- AKR1B1 (aldo-keto reductase family 1 member B)
- ALDH7A1 (aldehyde dehydrogenase 7 family member A1)
- AP2S1 (adaptor related protein complex 2 subunit sigma 1)
- APBA1 (amyloid beta precursor protein binding family A member 1)
- APOE (apolipoprotein E)
- AQP1 (aquaporin 1 (Colton blood group))
- ARHGAP33 (Rho GTPase activating protein 33)
- ARHGAP35 (Rho GTPase activating protein 35)
- ARIH1 (ariadne RBR E3 ubiquitin protein ligase 1)
- ARMC1 (armadillo repeat containing 1)
- ARSD (arylsulfatase D)
- ASAP2 (ArfGAP with SH3 domain, ankyrin repeat and PH domain 2)
- ASPN (asporin)
- ATP2A3 (ATPase sarcoplasmic/endoplasmic reticulum Ca2+ transporting 3)
- ATP5F1D (ATP synthase F1 subunit delta)
- AURKA (aurora kinase A)
- BAP1 (BRCA1 associated deubiquitinase 1)
- BMP10 (bone morphogenetic protein 10)
- BRD3OS (BRD3 opposite strand)
- BTF3P11 (basic transcription factor 3 pseudogene 11)
- C11orf71 (chromosome 11 open reading frame 71)
- C1orf116 (chromosome 1 open reading frame 116)
- CACNG5 (calcium voltage-gated channel auxiliary subunit gamma 5)
- CALU (calumenin)
- CAPN10 (calpain 10)
- CASP1 (caspase 1)
- CASP6 (caspase 6)
- CCND2 (cyclin D2)
- CD47 (CD47 molecule)
- CD59 (CD59 molecule (CD59 blood group))
- CENPS (centromere protein S)
- CEP104 (centrosomal protein 104)
- CEP76 (centrosomal protein 76)
- CHD8 (chromodomain helicase DNA binding protein 8)
- CHMP4A (charged multivesicular body protein 4A)
- CLDN15 (claudin 15)
- CTBP2 (C-terminal binding protein 2)
- CYLD (CYLD lysine 63 deubiquitinase)
- CYP51A1 (cytochrome P450 family 51 subfamily A member 1)
- DCAF11 (DDB1 and CUL4 associated factor 11)
- DDB2 (damage specific DNA binding protein 2)
- DDX28 (DEAD-box helicase 28)
- DDX31 (DEAD-box helicase 31)
- DGCR11 (DiGeorge syndrome critical region gene 11)
- DLGAP2 (DLG associated protein 2)
- DMWD (DM1 locus, WD repeat containing)
- DTNB (dystrobrevin beta)
- DYRK2 (dual specificity tyrosine phosphorylation regulated kinase 2)
- DYSF (dysferlin)
- EI24 (EI24 autophagy associated transmembrane protein)
- ELF5 (E74 like ETS transcription factor 5)
- EMC7 (ER membrane protein complex subunit 7)
- EN1 (engrailed homeobox 1)
- EPOR (erythropoietin receptor)
- ERG (ETS transcription factor ERG)
- EZH2 (enhancer of zeste 2 polycomb repressive complex 2 subunit)
- FAM131B (family with sequence similarity 131 member B)
- FAM174C (family with sequence similarity 174 member C)
- FOXC2 (forkhead box C2)
- FOXN3 (forkhead box N3)
- FOXO1 (forkhead box O1)
- GOSR1 (golgi SNAP receptor complex member 1)
- H2BC4 (H2B clustered histone 4)
- HNRNPAB (heterogeneous nuclear ribonucleoprotein A/B)
- HOMER2 (homer scaffold protein 2)
- IFT74 (intraflagellar transport 74)
- IGHM (immunoglobulin heavy constant mu)
- IL16 (interleukin 16)
- INKA2 (inka box actin regulator 2)
- INTS9 (integrator complex subunit 9)
- INVS (inversin)
- JPT2 (Jupiter microtubule associated homolog 2)
- KCNF1 (potassium voltage-gated channel modifier subfamily F member 1)
- KLHL26 (kelch like family member 26)
- KLHL9 (kelch like family member 9)
- LDAH (lipid droplet associated hydrolase)
- LRPAP1 (LDL receptor related protein associated protein 1)
- MPC2 (mitochondrial pyruvate carrier 2)
- NABP1 (nucleic acid binding protein 1)
- NPAS2 (neuronal PAS domain protein 2)
- NR0B1 (nuclear receptor subfamily 0 group B member 1)
- NR0B2 (nuclear receptor subfamily 0 group B member 2)
- NRXN2 (neurexin 2)
- ODR4 (odr-4 GPCR localization factor homolog)
- OGFRL1 (opioid growth factor receptor like 1)
- P4HA2 (prolyl 4-hydroxylase subunit alpha 2)
- PAGR1 (PAXIP1 associated glutamate rich protein 1)
- PAX8 (paired box 8)
- PHKB (phosphorylase kinase regulatory subunit beta)
- PIH1D1 (PIH1 domain containing 1)
- PRCP (prolylcarboxypeptidase)
- PTK2B (protein tyrosine kinase 2 beta)
- RAD50 (RAD50 double strand break repair protein)
- RECK (reversion inducing cysteine rich protein with kazal motifs)
- REG1CP (regenerating family member 1 gamma, pseudogene)
- RELB (RELB proto-oncogene, NF-kB subunit)
- RNF34 (ring finger protein 34)
- SLC14A2 (solute carrier family 14 member 2)
- SLC27A3 (solute carrier family 27 member 3)
- SMNDC1 (survival motor neuron domain containing 1)
- SZRD1 (SUZ RNA binding domain containing 1)
- TAF1A (TATA-box binding protein associated factor, RNA polymerase I subunit A)
- TANC2 (tetratricopeptide repeat, ankyrin repeat and coiled-coil containing 2)
- TAX1BP1 (Tax1 binding protein 1)
- TBC1D1 (TBC1 domain family member 1)
- TCERG1 (transcription elongation regulator 1)
- TCTN1 (tectonic family member 1)
- TGFB2 (transforming growth factor beta 2)
- TP53BP1 (tumor protein p53 binding protein 1)
- UBE2C (ubiquitin conjugating enzyme E2 C)
- UBQLN2 (ubiquilin 2)
- UTP14A (UTP14A small subunit processome component)
- VAV3 (vav guanine nucleotide exchange factor 3)
- WASHC3 (WASH complex subunit 3)
- YKT6 (YKT6 vesicular SNARE protein)
- ZNF821 (zinc finger protein 821)
- ZSCAN5A (zinc finger and SCAN domain containing 5A)
- ZSWIM1 (zinc finger SWIM-type containing 1)

Down-regulated or lower (94):
AAGAB ADCY2 AICDA AKAP9 ALDH3B1 ANAPC2 ANK2 ANKRD12 ARHGAP33 ARHGEF7 ATN1 ATP2A3 ATP5MJ BNC2 BRIX1 CACNB1 CADM4 CALR CAPN6 CAPRIN1 CASKIN2 CD58 CD69 CD81 CEP97
CES3 CLDN18 CLEC7A CLIC4 CLN3 CNPY2 CNTFR COCH COL5A1 CRB1 CTSE CYP1A1 DCAF8 DCK DDR2 DLD DNAH3 DUSP3 EBP EGFR EIF5A EP300 EPB41L1 EYA2 FASTKD5
FBXW10B GAPDH GART GCAT GOLGA2 GPATCH8 GPER1 GYG2 HBB HES1 HIF1A IFNA14 KANSL1L KCNN2 LSR MAN2B1 MELK MYL9 MYO1F NDUFS3 NENF NFIL3 NPRL3 PCM1 PEBP1
PIK3R3 POU4F3 PRKCI PRY PSME1 PSME2 RAB11FIP2 RADX RHPN1-AS1 RPAP1 RPL23AP7 RPS16 RUVBL1 SHB SLC1A4 STX4 TWF2 WASF3 ZNF451
